Organism: Homo sapiens
Source: CM4AI KOLF21J CRISPRi Gene Perturbation Atlas, Harmonizome

Up-regulated genes (244):
TGM5 GYS2 RRAD RTN3 CRHBP GNRH1 MR1 JAK2 ZNF790 MAJIN TMEM176A DNASE1L3 SHISA7 TFAP2A SLC6A7 CCT7 NPIPA7 NGFR NTSR1 GZMM SIPA1 TLE4 PFN4 SPATA17 GABRA6
FIMP1 PIGC ERFL LBHD1 CRYBB2 CACNG2 SLC26A9 C6orf58 ANKK1 CLDN9 TLE6 HKDC1 TLR7 RSPH14 ENDOU BTN1A1 NPAS4 PRSS55 GPR35 NREP SLC25A10 OOSP3 OCM CIITA CD53
SETSIP AOC3 USP44 ZAR1L ZNF843 XKR3 SV2C PTGDR2 AP2A2 P2RX3 CFP WNT16 ZNF582 CCDC191 TADA3 RBM20 PURB BHLHE40 RD3 KLHL34 PLAC8 PRELP ASIC4 MST1 ASPHD2
OR51B5 GPR75 IP6K1 LRRC55 PRDM13 OR7A17 IDI2 TNN NTRK1 CATIP CTSS BTG4 DGCR6 MMEL1 FAM216B KLF17 ABLIM3 F10 SDSL HSD11B1L SMIM26 PCK2 SMPX PGM5 PCDHA7
SDR16C5 DSPP DYDC1 CYP2C18 ERMN ARMS2 F7 SLIT2 PVRIG ZNF287 MIPOL1 TGM6 FIG4 PAQR7 ADCY4 SLC25A45 UBE2O CALHM5 C20orf144 DSG3 KCNK10 CD52 CSAG2 ZNF492 NAT16
ANKRD33 GRXCR2 MDK MYH6 NPTX1 TEX50 PKD2L1 DLL1 NCCRP1 ZNF248 TMEM214 AP5Z1 KCNE1 GLIPR1L1 KRT18 SPOCK2 SH2D6 ZNF503 COPG2 ALPK2 GP2 IRX3 NHLRC4 RAD51B RP1
ZNF764 SPINK13 ASGR2 SERPINA10 NRN1 S100G TNFRSF13B WFDC8 PRL PNLIPRP1 LVRN SMCO3 PROP1 SPINK6 SRPX2 CFH S100A9 GMPPA PLIN1 KYAT1 SYCP1 ITIH4 CMAS SLC30A7 GOLGA6A
BLNK ZMYND19 PNPLA1 LAMB3 FAM86B2 FAM3D OR52P1 PDIA2 KRTAP13-4 CHST9 GNRHR SOWAHA EFCAB9 DMP1 RAPSN RGPD3 CNR2 WAC CCL25 AVP ADAM7 KCNF1 PROC TEX26 MDM4
ANKS3 SLC45A4 DRD2 MSRB3 MRLN KLRF2 HOOK2 HLA-DPA1 IL4I1 CLEC2A TREH PHLDB3 MAP2K7 TMEM217 TSPAN1 ATP10B NUTM1 FCMR TMEM170A GJD2 MARCHF1 C3orf22 EPX ERVW-1 IL26
ARMC3 PTGS1 DNAI7 ARL5C PNMA8C EFCAB3 SLC1A7 BMERB1 TP63 C13orf46 SACK1A APOC2 CAGE1 OTUD7B CRYBA1 ADTRP CPHXL TTC16 TMEM191C

Silenced gene: CWC15
